Set: pralidoxime-6283
Species: Homo sapiens
Database: Harmonizome dataset CMAP Signatures of Differentially Expressed Genes for Small Molecules
Set type: small molecule perturbation
Association: gene-small molecule associations by differential expression of gene following small molecule perturbation
Measurement: gene expression by microarray

Increased expression (96):
- CPT1A (carnitine palmitoyltransferase 1A)
- RPP25 (ribonuclease P/MRP subunit p25)
- HOXB5 (homeobox B5)
- CLN8 (CLN8 transmembrane ER and ERGIC protein)
- MBTPS2 (membrane bound transcription factor peptidase, site 2)
- CXCR4 (C-X-C motif chemokine receptor 4)
- APOM (apolipoprotein M)
- SEMA5A (semaphorin 5A)
- ALDOB (aldolase, fructose-bisphosphate B)
- ZBTB40 (zinc finger and BTB domain containing 40)
- TK2 (thymidine kinase 2)
- TBCD (tubulin folding cofactor D)
- ACOX3 (acyl-CoA oxidase 3, pristanoyl)
- CDK20 (cyclin dependent kinase 20)
- COL7A1 (collagen type VII alpha 1 chain)
- LOXL2 (lysyl oxidase like 2)
- MYOZ3 (myozenin 3)
- MYH14 (myosin heavy chain 14)
- KIF5A (kinesin family member 5A)
- GAD1 (glutamate decarboxylase 1)
- LPCAT4 (lysophosphatidylcholine acyltransferase 4)
- ATP6V1C1 (ATPase H+ transporting V1 subunit C1)
- CASP2 (caspase 2)
- CHUK (component of inhibitor of nuclear factor kappa B kinase complex)
- CNTFR (ciliary neurotrophic factor receptor)
- NTSR1 (neurotensin receptor 1)
- TMT1A (thiol methyltransferase 1A)
- WWOX (WW domain containing oxidoreductase)
- KLHL29 (kelch like family member 29)
- GTF2A1 (general transcription factor IIA subunit 1)
- RAB11B (RAB11B, member RAS oncogene family)
- PPIL2 (peptidylprolyl isomerase like 2)
- IKBKE (inhibitor of nuclear factor kappa B kinase subunit epsilon)
- NOVA2 (NOVA alternative splicing regulator 2)
- ZC3H11A (zinc finger CCCH-type containing 11A)
- VASH1 (vasohibin 1)
- TAP2 (transporter 2, ATP binding cassette subfamily B member)
- ZNF292 (zinc finger protein 292)
- CYP2W1 (cytochrome P450 family 2 subfamily W member 1)
- PPEF1 (protein phosphatase with EF-hand domain 1)
- USP22 (ubiquitin specific peptidase 22)
- CHRNB2 (cholinergic receptor nicotinic beta 2 subunit)
- KCNAB1 (potassium voltage-gated channel subfamily A regulatory beta subunit 1)
- IL6ST (interleukin 6 cytokine family signal transducer)
- SERPINB13 (serpin family B member 13)
- ENOX2 (ecto-NOX disulfide-thiol exchanger 2)
- ZMYND11 (zinc finger MYND-type containing 11)
- HAUS5 (HAUS augmin like complex subunit 5)
- ADAM22 (ADAM metallopeptidase domain 22)
- GPC3 (glypican 3)
- SEMA7A (semaphorin 7A (JohnMiltonHagen blood group))
- CPNE7 (copine 7)
- TLR2 (toll like receptor 2)
- ATOSB (atos homolog B)
- NR1H4 (nuclear receptor subfamily 1 group H member 4)
- COL6A1 (collagen type VI alpha 1 chain)
- KAZALD1 (Kazal type serine peptidase inhibitor domain 1)
- PLXNC1 (plexin C1)
- WNT7A (Wnt family member 7A)
- PICALM (phosphatidylinositol binding clathrin assembly protein)
- DBP (D-box binding PAR bZIP transcription factor)
- CDH10 (cadherin 10)
- KRT17 (keratin 17)
- SPATA6 (spermatogenesis associated 6)
- SIX3 (SIX homeobox 3)
- C14orf93 (chromosome 14 open reading frame 93)
- RAD51 (RAD51 recombinase)
- KLHL36 (kelch like family member 36)
- PHLDB1 (pleckstrin homology like domain family B member 1)
- MOCS1 (molybdenum cofactor synthesis 1)
- TAT (tyrosine aminotransferase)
- HLCS (holocarboxylase synthetase)
- RRAGB (Ras related GTP binding B)
- SVIL (supervillin)
- FKBP8 (FKBP prolyl isomerase 8)
- F2RL3 (F2R like thrombin or trypsin receptor 3)
- CRYBG2 (crystallin beta-gamma domain containing 2)
- LPAR3 (lysophosphatidic acid receptor 3)
- SOS2 (SOS Ras/Rho guanine nucleotide exchange factor 2)
- MAL (mal, T cell differentiation protein (MAL blood group))
- DZIP1 (DAZ interacting zinc finger protein 1)
- BCL2L11 (BCL2 like 11)
- CCDC87 (coiled-coil domain containing 87)
- FAS (Fas cell surface death receptor)
- CCDC198 (coiled-coil domain containing 198)
- ESR1 (estrogen receptor 1)
- EFNA3 (ephrin A3)
- GRK5 (G protein-coupled receptor kinase 5)
- RREB1 (ras responsive element binding protein 1)
- MTHFR (methylenetetrahydrofolate reductase)
- MMP24 (matrix metallopeptidase 24)
- GREB1L (GREB1 like retinoic acid receptor coactivator)
- BCR (BCR activator of RhoGEF and GTPase)
- LAIR1 (leukocyte associated immunoglobulin like receptor 1)
- LLPH (LLP homolog, long-term synaptic facilitation factor)
- CLUHP3 (CLUH pseudogene 3)

Decreased expression (99):
TRPM2, GNG7, QTRT1, SDC3, SIGIRR, CEP85, MAST3, LRP3, LYPD1, ERCC2, BATF3, XAB2, H3C2, CDH3, SPATA2L, ZNF197, HYI, RHBDF2, PHC1, SLC35H1, NDE1, USP32, RAB4B, EGF, ANKZF1,
EN2, RPL23AP32, ARRB2, NADSYN1, SH3TC2, PDLIM2, VEGFB, CIDEC, FUZ, LOC100127972, CCDC88C, ELP3, RNF141, TMEM132A, FER, CEMIP2, PLCB3, PLEKHO2, MN1, SLC3A1, ZNF205, ZNF862, SCD5, ZNF710, CYP27B1,
PDE12, MOXD1, HIVEP3, PALMD, FCGRT, CNN2, GRPR, CNNM4, ONECUT2, DEAF1, ADCY7, NPM3, KRT6A, ANAPC2, USB1, SLC25A10, DDX6, ALKBH4, UGGT2, TNFSF12, CCDC69, CGREF1, BRAF, ZNF385D, TUBA3D,
SYNC, GJC1, SLC2A8, IDI2-AS1, BGLAP, STBD1, SEMA3A, GRAMD4, HPS6, GDAP1, BACH2, PIGZ, LRFN4, FKBPL, MICAL1, CCDC9, GNA13, LYPLA2P1, POLA2, ASAP3, CD70, TPRA1, MGC12488, NOL6
